Gene set: AB-21-MV93_10uM
Species: Homo sapiens
Database: Harmonizome dataset NIBR DRUG-seq U2OS MoA Box Gene Expression Profiles
Description: Dose=10uM, Dinoprostone targeting PTGER1, PTGER2, PTGER3, PTGER4 (Novartis, 5280360)
Link: https://pubchem.ncbi.nlm.nih.gov/compound/5280360
Set type: drug perturbation
Association: gene-drug perturbation associations by differential expression of gene following drug perturbation
Measurement: gene expression by RNA-seq

Increased expression (84):
- UBC (ubiquitin C)
- C19orf33 (chromosome 19 open reading frame 33)
- UQCR11 (ubiquinol-cytochrome c reductase, complex III subunit XI)
- ROMO1 (reactive oxygen species modulator 1)
- ATP6V0B (ATPase H+ transporting V0 subunit b)
- UQCRQ (ubiquinol-cytochrome c reductase complex III subunit VII)
- RPLP1 (ribosomal protein lateral stalk subunit P1)
- FAU (FAU ubiquitin like and ribosomal protein S30 fusion)
- RPS29 (ribosomal protein S29)
- SSR4 (signal sequence receptor subunit 4)
- ATOX1 (antioxidant 1 copper chaperone)
- RPL38 (ribosomal protein L38)
- COX8A (cytochrome c oxidase subunit 8A)
- POLR2L (RNA polymerase II, I and III subunit L)
- LGALS1 (galectin 1)
- UQCR10 (ubiquinol-cytochrome c reductase, complex III subunit X)
- C12orf57 (chromosome 12 open reading frame 57)
- RPS21 (ribosomal protein S21)
- NDUFA11 (NADH:ubiquinone oxidoreductase subunit A11)
- UBA52 (ubiquitin A-52 residue ribosomal protein fusion product 1)
- COX6B1 (cytochrome c oxidase subunit 6B1)
- UBB (ubiquitin B)
- COX5B (cytochrome c oxidase subunit 5B)
- BLVRB (biliverdin reductase B)
- ZNHIT1 (zinc finger HIT-type containing 1)
- POLR2G (RNA polymerase II subunit G)
- RPS13 (ribosomal protein S13)
- SLC3A2 (solute carrier family 3 member 2)
- IGFBP1 (insulin like growth factor binding protein 1)
- MRPL41 (mitochondrial ribosomal protein L41)
- NAA38 (N-alpha-acetyltransferase 38, NatC auxiliary subunit)
- TUBA1B (tubulin alpha 1b)
- RPS15 (ribosomal protein S15)
- KRT17 (keratin 17)
- RPS27A (ribosomal protein S27a)
- MRPL52 (mitochondrial ribosomal protein L52)
- CHURC1-FNTB (CHURC1-FNTB readthrough)
- CISD3 (CDGSH iron sulfur domain 3)
- RPL18A (ribosomal protein L18a)
- ATP5MF (ATP synthase membrane subunit f)
- NDUFB7 (NADH:ubiquinone oxidoreductase subunit B7)
- PHPT1 (phosphohistidine phosphatase 1)
- NDUFA2 (NADH:ubiquinone oxidoreductase subunit A2)
- CENPX (centromere protein X)
- RPL35 (ribosomal protein L35)
- TMBIM6 (transmembrane BAX inhibitor motif containing 6)
- RBX1 (ring-box 1)
- MGST3 (microsomal glutathione S-transferase 3)
- TSTD1 (thiosulfate sulfurtransferase like domain containing 1)
- GSTP1 (glutathione S-transferase pi 1)
- RPL37A (ribosomal protein L37a)
- PFDN5 (prefoldin subunit 5)
- NDUFA9 (NADH:ubiquinone oxidoreductase subunit A9)
- RPS9 (ribosomal protein S9)
- RPL39 (ribosomal protein L39)
- NDUFB11 (NADH:ubiquinone oxidoreductase subunit B11)
- TAGLN (transgelin)
- ECI1 (enoyl-CoA delta isomerase 1)
- PSMB3 (proteasome 20S subunit beta 3)
- COX14 (cytochrome c oxidase assembly factor COX14)
- CD9 (CD9 molecule)
- PSMB1 (proteasome 20S subunit beta 1)
- TMSB10 (thymosin beta 10)
- SF3B5 (splicing factor 3b subunit 5)
- GUK1 (guanylate kinase 1)
- GADD45GIP1 (GADD45G interacting protein 1)
- RSL24D1 (ribosomal L24 domain containing 1)
- NDUFS7 (NADH:ubiquinone oxidoreductase core subunit S7)
- RPL27 (ribosomal protein L27)
- IFI27L2 (interferon alpha inducible protein 27 like 2)
- LSM7 (LSM7 homolog, U6 small nuclear RNA and mRNA degradation associated)
- NME1 (NME/NM23 nucleoside diphosphate kinase 1)
- RPL36 (ribosomal protein L36)
- CD63 (CD63 molecule)
- TMEM256 (transmembrane protein 256)
- TMEM258 (transmembrane protein 258)
- SH3D19 (SH3 domain containing 19)
- TALDO1 (transaldolase 1)
- GNL3L (G protein nucleolar 3 like)
- RPLP2 (ribosomal protein lateral stalk subunit P2)
- RPS16 (ribosomal protein S16)
- COX7C (cytochrome c oxidase subunit 7C)
- RPS17 (ribosomal protein S17)
- SNU13 (small nuclear ribonucleoprotein 13)

Decreased expression (23):
LRRC37B, NFKBIA, RAB43, EI24, SPG21, RXYLT1, ELAC2, INTS4, PMEPA1, MARCKSL1, WBP2, RBPJ, ARF1, COL1A1, GPRIN1, CALM3, HNRNPAB, SYNGR3, SAV1, AHCYL1, TARDBP, PPM1G, RPL4
